Organism: Homo sapiens
Source: Harmonizome dataset Tahoe Therapeutics Tahoe 100M Perturbation Atlas
Set type: drug perturbation
Association: gene-drug perturbation associations by differential expression of gene following drug perturbation
Measurement: gene expression by RNA-seq

Increased expression (100):
- MT2A (metallothionein 2A)
- ROBO2 (roundabout guidance receptor 2)
- ERO1A (endoplasmic reticulum oxidoreductase 1 alpha)
- PITPNC1 (phosphatidylinositol transfer protein cytoplasmic 1)
- LDHA (lactate dehydrogenase A)
- FNDC3B (fibronectin type III domain containing 3B)
- GAPDH (glyceraldehyde-3-phosphate dehydrogenase)
- SAMD4A (sterile alpha motif domain containing 4A)
- PLOD2 (procollagen-lysine,2-oxoglutarate 5-dioxygenase 2)
- IGFBP3 (insulin like growth factor binding protein 3)
- DOCK4 (dedicator of cytokinesis 4)
- THSD4 (thrombospondin type 1 domain containing 4)
- HLA-B (major histocompatibility complex, class I, B)
- S100A6 (S100 calcium binding protein A6)
- PYGL (glycogen phosphorylase L)
- GBE1 (1,4-alpha-glucan branching enzyme 1)
- ARHGAP26 (Rho GTPase activating protein 26)
- EXT1 (exostosin glycosyltransferase 1)
- IER3 (immediate early response 3)
- COXFA4L3 (cytochrome c oxidase associated subunit FA4L3)
- ARIH1 (ariadne RBR E3 ubiquitin protein ligase 1)
- TRIO (trio Rho guanine nucleotide exchange factor)
- SMOC1 (SPARC related modular calcium binding 1)
- EGFR (epidermal growth factor receptor)
- PDE4D (phosphodiesterase 4D)
- CMIP (c-Maf inducing protein)
- NDRG1 (N-myc downstream regulated 1)
- TPT1 (tumor protein, translationally-controlled 1)
- SHANK2 (SH3 and multiple ankyrin repeat domains 2)
- RPL35A (ribosomal protein L35a)
- FMNL2 (formin like 2)
- FTH1 (ferritin heavy chain 1)
- EIF1 (eukaryotic translation initiation factor 1)
- DOCK5 (dedicator of cytokinesis 5)
- RPL31 (ribosomal protein L31)
- ZSWIM6 (zinc finger SWIM-type containing 6)
- AGAP1 (ArfGAP with GTPase domain, ankyrin repeat and PH domain 1)
- UBASH3B (ubiquitin associated and SH3 domain containing B)
- MCL1 (MCL1 apoptosis regulator, BCL2 family member)
- FLNB (filamin B)
- SERPINE2 (serpin family E member 2)
- LPP (LIM domain containing preferred translocation partner in lipoma)
- SIPA1L1 (signal induced proliferation associated 1 like 1)
- WAC (WW domain containing adaptor with coiled-coil)
- HLA-A (major histocompatibility complex, class I, A)
- LGALS1 (galectin 1)
- HIVEP2 (HIVEP zinc finger 2)
- ANGPTL4 (angiopoietin like 4)
- PTPRM (protein tyrosine phosphatase receptor type M)
- RPS8 (ribosomal protein S8)
- MYO1E (myosin IE)
- ATXN1 (ataxin 1)
- NFAT5 (nuclear factor of activated T cells 5)
- PTPRJ (protein tyrosine phosphatase receptor type J)
- SVIL (supervillin)
- CYP24A1 (cytochrome P450 family 24 subfamily A member 1)
- NF1 (neurofibromin 1)
- ASPH (aspartate beta-hydroxylase)
- SOD2 (superoxide dismutase 2)
- FAM107B (family with sequence similarity 107 member B)
- RPLP1 (ribosomal protein lateral stalk subunit P1)
- USP34 (ubiquitin specific peptidase 34)
- VIM (vimentin)
- MACF1 (microtubule actin crosslinking factor 1)
- COPA (coat protein complex I subunit alpha)
- RPL37A (ribosomal protein L37a)
- B2M (beta-2-microglobulin)
- UTRN (utrophin)
- GOLGA4 (golgin A4)
- NEBL (nebulette)
- TAF15 (TATA-box binding protein associated factor 15)
- S100A10 (S100 calcium binding protein A10)
- ASAP1 (ArfGAP with SH3 domain, ankyrin repeat and PH domain 1)
- KCNMA1 (potassium calcium-activated channel subfamily M alpha 1)
- PHLDB2 (pleckstrin homology like domain family B member 2)
- TBC1D8 (TBC1 domain family member 8)
- KTN1 (kinectin 1)
- MAP3K5 (mitogen-activated protein kinase kinase kinase 5)
- HERC4 (HECT and RLD domain containing E3 ubiquitin protein ligase 4)
- IMMP2L (inner mitochondrial membrane peptidase subunit 2)
- ACTG1 (actin gamma 1)
- P4HB (prolyl 4-hydroxylase subunit beta)
- SNX14 (sorting nexin 14)
- EHBP1 (EH domain binding protein 1)
- RPS6 (ribosomal protein S6)
- PARD3 (par-3 family cell polarity regulator)
- LOC102724023 (glutamine amidotransferase class 1 domain containing 3B)
- BAIAP2L1 (BAR/IMD domain containing adaptor protein 2 like 1)
- CALM1 (calmodulin 1)
- RAD51B (RAD51 paralog B)
- INTS6 (integrator complex subunit 6)
- VPS13B (vacuolar protein sorting 13 homolog B)
- BASP1 (brain abundant membrane attached signal protein 1)
- RPS27 (ribosomal protein S27)
- KYNU (kynureninase)
- MAP4K4 (mitogen-activated protein kinase kinase kinase kinase 4)
- SBF2 (SET binding factor 2)
- SLC39A14 (solute carrier family 39 member 14)
- ZC3HAV1 (zinc finger CCCH-type containing, antiviral 1)
- CTBP2 (C-terminal binding protein 2)

Decreased expression (100):
HSP90AA1, GRAMD1B, TXNRD1, HSP90AB1, PM20D1, TM4SF1, UBC, TOP2A, RPS27A, FGB, EEF2, RTN4, TFPI2, AP2B1, LANCL1, HSPA8, EIF4A1, MKI67, PRKDC, TMSB10, TPM3, PABPC1, HSPD1, PTMA, KLF6,
ANLN, SEMA3C, NAMPT, YBX1, RPL23, SLC38A2, HNRNPA2B1, CENPF, SLC2A3, ITGB1, ARL6IP1, CCT5, NPM1, XRCC5, RPL4, TPX2, SLC7A11, RHEB, DLGAP5, ANKRD28, YBX3, SYNCRIP, ADGRG6, ETS1, NUSAP1,
PTGES3, RFWD3, ECT2, WDR43, RAD21, PSMD14, PDIA6, USP3, TNPO1, NUCKS1, RHOA, CENPE, FXR1, MIS18BP1, PTP4A1, LRPPRC, TAF1D, DGKD, MORF4L1, PSMD11, FAM168A, FTL, ARL5B, XPO1, PPP3CA,
LAPTM4A, HSPA1A, NCAPD2, ENAH, KHDC4, EEF1G, HSPA4, TUBB, SMC4, HNRNPU, TMEM123, CSE1L, FGG, EPB41L2, CALM2, EIF3H, G2E3, VMP1, BIRC2, NTN4, HSPA1B, IST1, HMGB1, ZNF292, AREG

Gene set: Infigratinib_NCI-H2030
Infigratinib perturbation in NCI-H2030 cell line (Tahoe Therapeutics)
